# LJP007 A549 24H-vandetanib-10

Organism: Homo sapiens
Source: Enrichr library LINCS L1000 Chem Pert
Set type: genes differentially expressed after treatment with a drug or compound
Resource: https://clue.io/

Up-regulated or higher (27):
- BEX1 (brain expressed X-linked 1)
- CYP1B1 (cytochrome P450 family 1 subfamily B member 1)
- CYP51A1 (cytochrome P450 family 51 subfamily A member 1)
- DBI (diazepam binding inhibitor, acyl-CoA binding protein)
- DHCR24 (24-dehydrocholesterol reductase)
- DHCR7 (7-dehydrocholesterol reductase)
- EBP (EBP cholestenol delta-isomerase)
- ELOVL6 (ELOVL fatty acid elongase 6)
- FASN (fatty acid synthase)
- FCGRT (Fc gamma receptor and transporter)
- FDFT1 (farnesyl-diphosphate farnesyltransferase 1)
- GPNMB (glycoprotein nmb)
- HMGCR (3-hydroxy-3-methylglutaryl-CoA reductase)
- IDI1 (isopentenyl-diphosphate delta isomerase 1)
- LGALS4 (galectin 4)
- LSS (lanosterol synthase)
- NUPR1 (nuclear protein 1, transcriptional regulator)
- PYCARD (PYD and CARD domain containing)
- REG1A (regenerating family member 1 alpha)
- RETREG1 (reticulophagy regulator 1)
- RNF128 (ring finger protein 128)
- SLC25A1 (solute carrier family 25 member 1)
- SQLE (squalene epoxidase)
- SULT1A1 (sulfotransferase family 1A member 1)
- TARP (TCR gamma alternate reading frame protein)
- TSPAN8 (tetraspanin 8)
- VAT1 (vesicle amine transport 1)

Down-regulated or lower (12):
TPM1, HOPX, ACTA2, ACOT9, MYCBP, NFATC3, PHLDA1, PRPF4, DKK1, KRT7, RGS5, RGS2
